Organism: Homo sapiens
Source: Harmonizome dataset NIBR DRUG-seq U2OS MoA Box Gene Expression Profiles
Set type: drug perturbation
Association: gene-drug perturbation associations by differential expression of gene following drug perturbation
Measurement: gene expression by RNA-seq

Increased expression (17):
CCNI, RPL18, PSMD12, PHPT1, SRRT, KRT17, TSPO, SCAND1, APRT, TMEM256, C19orf33, TMEM160, MT1E, ESM1, RBP1, TMEM219, CST3

Decreased expression (7):
- RAD54L (RAD54 like)
- TPM1 (tropomyosin 1)
- DDIT4 (DNA damage inducible transcript 4)
- RBM3 (RNA binding motif protein 3)
- GLS2 (glutaminase 2)
- PDP2 (pyruvate dehydrogenase phosphatase catalytic subunit 2)
- SERPINH1 (serpin family H member 1)

Set: AE-94-ZD47_1uM
Dose=1uM, SB 203580, p38 MAPK Inhibitors;Stress-Activated Protein (SAP/Jun) Kinase Inhibitors;Calcium Channel Activators targeting MAPK14, CSNK1D, GAK, MAPK11, MAPK12, RIPK2 (Novartis, 176155)
Link: https://pubchem.ncbi.nlm.nih.gov/compound/176155
